GATA5 KO MOUSE GSE47425 CREEDSID GENE 413 DOWN
Mus musculus (genes given as human orthologs), ChEA3 benchmark signatures

Content: genes that go down after a single transcription factor is knocked out, knocked down or overexpressed (GEO study)

Genes (317):
AAMP, ACIN1, ACOT1, ACTB, ACVRL1, ADAP2, ADD1, ADIPOQ, AFG2B, AGAP3, AGO2, AHSA2P, ALDH1A2, ALKBH8, ANG, ANXA8, AP2S1, APBB1, APOE, AQP1, ARF5, ARRB1, ASPN, ATF5, ATG101,
ATP6V1F, B4GALT4, BACH2, BAG3, BAX, BCAM, BLCAP, BNC1, BSG, BST2, C1QA, C1QC, CACYBP, CAMK1, CAVIN2, CBX6, CCDC117, CCDC25, CCL17, CCND2, CCNK, CCNT1, CCT7, CD34, CD48,
CD99L2, CDC42BPB, CDC42EP1, CDKN1A, CDKN2D, CDR2, CEBPA, CEMIP2, CFD, CHCHD2, CHKA, CHORDC1, CHTF8, CLCA3P, CLDN18, CLDN25, CNN1, CPEB1, CRELD2, CRYBG1, CSRP1, CTSD, CTSZ, CXCR4, CYP1A1,
CYP26B1, DAPK1, DBT, DDIT4, DNAJA1, DNAJB1, DNAJB14, DNAJC3, DNTTIP2, DRAP1, DUSP14, DYNLL1, EHMT2, EIF3B, EIF5A, ELF2, ELFN1, EMCN, ENPP5, ERGIC2, FABP1, FAM13A, FBLIM1, FCGR3A, FCGRT,
FKBP2, FN1, FOXJ1, FXR2, FXYD1, GABARAP, GABARAPL1, GALNT18, GALNT2, GATA5, GET3, GIT1, GLMP, GNB2, GP2, GPBP1, GPC3, GPIHBP1, GPRIN3, GPX3, GRAP, GRIA1, H2BC13, HEPH, HILPDA,
HMGB1, HSP90AA1, HSP90AB1, HSP90B1, HSPA12B, HSPA1A, HSPA1B, HSPA8, HSPD1, HSPE1, HSPH1, HYAL2, ID1, IGFBP2, IGIP, IL5, IRAK2, ITGB1BP1, JUP, KARS1, KAT5, KCTD10, KIF5B, KLF11, KLHL29,
KLHL42, KMT2A, LAP3, LGALS9, LGMN, LMO4, LRAT, LRP4, LRRN4, LTBP4, LUZP1, MAFG, MANF, MAP7D1, MAPKAPK2, MATN4, MBD1, MEF2A, METTL24, MFAP2, MFAP4, MGAT2, MIS12, MKKS, MLF2,
MRPL18, MRPL45, MRPS18A, MRPS6, MRTFA, MSLN, MTA2, MUC1, MUC16, MYL9, NAA16, NBEAL1, NFE2L1, NOS3, NPC1, NPR3, NR1D1, NR1H3, NT5DC2, NUDT21, NUDT3, NUTF2, OPLAH, ORMDL3, P3H3,
P4HA1, P4HB, PAMR1, PANK3, PCDH17, PCP4L1, PDPK1, PECAM1, PFDN1, PHAX, PHF10, PHLDA3, PKD1, PKN2, PKP4, PLCXD3, PLEC, PLIN3, PMEPA1, POGLUT3, POR, PPP1CA, PPP1R14C, PPP4C, PPRC1,
PREX1, PRG4, PRMT5, PSAP, PSMA4, PSMC5, PTPRR, PUM1, PUS7, RAB32, RABAC1, RANBP9, RASIP1, RASL11A, RB1CC1, RBMXL2, RBP1, REG3G, RHOG, RHOU, RIN2, RNF125, RNF167, RNF169, RNF216,
ROCK2, RPS4XP3, RRAS, RRAS2, S1PR1, SAMD12, SCOC, SCUBE2, SELENON, SERPINH1, SERTAD2, SFMBT2, SFRP2, SFTPB, SH3GL3, SHANK3, SKIC2, SLC29A1, SLC4A2, SMAGP, SMARCC1, SP3, SPNS1, SSR2, ST3GAL2,
STARD10, STBD1, STIP1, STK33, SWI5, SYNM, TAGLN, TECR, TFEC, TGFB3, THBS3, TIE1, TIMM13, TINAGL1, TK2, TMC6, TNFRSF25, TNS2, TNXB, TPPP3, TRAF2, TSPAN4, UBE2C, UBE2L6, UBE2S,
UBN1, UBXN1, UPK3B, USO1, USP12, VASP, VCP, WWTR1, XTBD1, ZBED4, ZC3H11A, ZC3H15, ZCCHC24, ZFPM2, ZKSCAN3, ZMYM1, ZNFX1
